Gene set: CDK11B knockdown 96h HCC515
Species: Homo sapiens
Database: Enrichr library L1000 Kinase and GPCR Perturbations
Set type: genes differentially expressed after knockdown, knockout, mutation or overexpression of the named gene
Resource: https://clue.io/

Up-regulated or higher (300):
ACTR3B ADM AIRIM AKAP3 ALPL AMIGO2 ANAPC10 ANGPT4 ARCN1 ARFGAP1 ARFGAP2 ARHGAP10 ARPC5L ARSL ATAT1 ATG3 ATIC ATP1A3 ATP5PD AURKAIP1 B4GALT6 BET1L BICDL1 BRAF C11orf68
C2CD2L C2CD3 CACNA2D1 CALR CAP2 CATSPERB CBLIF CCDC92 CCNF CD151 CD22 CD93 CDC25B CDC6 CDH4 CDK13 CDK6 CDKN2A-AS1 CEBPB CEP104 CEP63 CHKA CHORDC1 CHST8 CNR1
CNTRL CORO7 CPA1 CREB3 CSE1L CTSO CUX1 CYB5R3 CYP19A1 CYP2R1 CYTH3 DENND1B DEPTOR DGLUCY DHDDS DLGAP4 DLGAP5 DLST DNAJB14 DNASE2 DOCK5 DOK3 DONSON DPM2 DPYSL4
DRD2 DTX2 DUSP13B DUSP7 EEF1AKMT3 EHMT1 EIF4A1 EPAS1 ERAP1 ERCC2 ESYT1 ETNPPL ETV6 EXOSC10 FAM107A FAM120C FAM86C1P FAM89B FBXO34 FCGR1A FGR FLJ20712 FPGS FRMD4B FUBP1
G3BP1 GABRA4 GADD45GIP1 GCNT2 GPATCH1 GPR135 GRIA1 GRIN2D GRM3 H2AC18 H3-4 HCG4 HNF1A HOOK2 HOXD13 HTR1A HTR2C ICAM3 IDH2 IFI44L IGF2-AS IKBKB IL10RA IL12RB1 ISYNA1
JPH2 KANK3 KANSL3 KAT6B KBTBD2 KCNH4 KCNIP1 KDSR KHDC4 KHNYN KIN KLHDC10 KLHL29 LAMA5 LIG3 LOC100128640 LOC284244 LPAR1 LRAT LSM7 LYN LYZL6 MACF1 MAFK MAGEB1
MALT1 MAML3 MARF1 MARK4 MBD4 MCHR1 MCM3AP-AS1 ME2 MED4 MGC12488 MGRN1 MMP19 MRFAP1L1 MST1R MTHFR MUC6 MYH9 MYLIP NARS1 NCLN NDC80 NDST4 NDUFA13 NDUFA9 NDUFV2
NECTIN2 NEUROD6 NLGN1 NME5 NPDC1 NPTX2 NPY5R NRG1 NUCLEOLIN NUMA1 NUP42 ODR4 OR3A1 OR52A1 ORAI2 PAK4 PAK6 PAXBP1 PCDHGA3 PCDHGA8 PDC PDGFB PDXDC1 PGPEP1 PHC3
PHOX2A PI15 PILRB PLCL1 PLEKHA2 PLEKHA5 PLEKHA6 PMS2P5 POLR2D PPP4R3B PPY2P PRDM13 PRM1 PSCA PTBP1 PTCD3 PTCH1 PTCH2 PTGDR PTGES3 PUM1 PYCR1 RAD51 RAE1 RFC1
RHOC RIF1 RND3 RNF6 RNPEP RPN1 RPS19 RRN3 S1PR1 SARDH SARS1 SCAMP5 SCN8A SCRG1 SCTR SCUBE2 SDC1 SEC14L3 SEMA6D SETDB1 SH2B2 SIGLEC7 SLC27A3 SLC2A8 SLC43A3
SLC7A5 SORBS2 SPAG11A SPATA6 SPIN2A SPOP SPTAN1 SRRM1 SRRM2 STEAP1 STRADA SUZ12P1 SV2C TAPBP TCAF1 THPO TIMP1 TMA16 TOX4 TPI1 TRIM33 TSPAN4 TSR1 TUBG1 TUBGCP3
TXNRD3 UGGT2 UNC119B USP29 VARS1 VASP VGLL3 VIM XPC YBX1 YIF1A YWHAB ZCCHC4 ZCWPW1 ZIM2 ZNF136 ZNF175 ZNF268 ZNF280D ZNF430 ZNF611 ZNF665 ZNF669 ZNF771 ZSCAN32

Down-regulated or lower (300):
ABCC8, ABCG4, ABO, ACKR3, ACOT7, ADAM20, ADCYAP1R1, ADD2, ADGRD2, ADRB2, AGFG2, AIPL1, AKAP5, ALDH3B2, ALOXE3, AMOT, ANAPC13, ANKFY1, AOC4P, AP2S1, APOL5, ARHGEF6, ARL5A, ASIC1, ASIC4,
ATP6V0C, AVP, AVPR1A, B9D1, BARX2, BNC2, BOK, C22orf46P, C3orf52, CAAP1, CACNA1I, CACNB4, CACNG2, CACNG5, CAMK2A, CAMKV, CAPN2, CCDC28B, CCKAR, CCS, CD40LG, CD63, CDC42EP4, CDH15, CDS2,
CELSR1, CEMP1, CENPM, CFAP74, CHRNE, CHST11, CNGB1, CNOT9, COL19A1, CORO2A, CPLANE1, CPLX2, CPTP, CRABP1, CSTF2T, CYP7B1, DAB1, DCAF17, DCAF8, DDX47, DET1, DGKE, DNAI4, DNAJC22, DNASE1L2,
DND1, DOHH, DOK2, DPY19L4, DRC11, DSCAM, DUS1L, DZANK1, ECH1, EDN2, EFCAB14, EFCAB6, EMX1, EPHB6, ETNK2, FARSA, FBXO28, FBXO9, FGD6, FGF16, FGF23, FGF4, FGFR2, FLT1, FOXD1,
FOXRED2, FUT5, GAB1, GABARAPL3, GABRA1, GABRQ, GATB, GCK, GEMIN7, GHSR, GJA8, GNRH2, GOLGA8G, GP1BB, GPR45, GRAMD1B, GRIK4, H2BC3, HAL, HAND2, HCN2, HDC, HGC6.3, HIF1A, HMHB1,
HOXA2, HP1BP3, HPGDS, HSPB6, HTR3B, HTR7, ICMT, IRF1, JAK3, JOSD1, KCNA2, KCNA3, KCNQ1DN, KCNS1, KIR2DL2, KIR2DS2, KPNA1, KRT8, KYAT1, LDHC, LIM2, LINC00115, LINC03124, LMO1, LOC100507630,
LOC440792, LONRF3, LRCH1, LRRC32, LTA, MADCAM1, MAGOH2P, MAP4K2, MAPK8IP2, MBOAT2, MID1IP1, MKRN3, MLN, MOCS1, MOXD1, MPC2, MPPED1, MRPS18C, MYOD1, N4BP2L2-IT2, NABP2, NAGK, NECTIN1, NEUROD2, NHERF2,
NMBR, NOS1, NPHP4, NYX, OR11A1, OR12D2, OR2S2, OTOF, P2RX3, P2RX6, PARP11, PAX8, PCBP3, PCDHA2, PCDHB1, PDCD6IP, PDIA2, PELO, PEX5L, PFDN6, PHF24, PKD2L2, PKLR, PLIN2, PLXNB3,
PNPLA3, POU6F1, PPARD, PPIA, PPP2R5D, PPP3CB, PPP3R1, PRKCG, PRORP, PRRG3, PRRG4, PRX, PSMD2, PTGER4, PTPRN, PTPRS, PYY, RAB26, RAD17, RANBP2, RAPGEF3, RASSF8, RNLS, ROBO4, ROS1,
RPAIN, RPL13A, RPL31, SAA3P, SCAND2P, SCRN3, SEMA6B, SENP5, SERGEF, SFRP5, SIRT2, SIRT5, SLC17A4, SLC19A4P, SLC35G2, SLC38A1, SLC66A1, SLC6A11, SLC7A6, SLC9A3, SMIM2, SNX3, SOX2, SPATA2, SPATA31C2,
SPTLC1, SRPX2, SSTR5, ST3GAL1, ST3GAL2, ST7L, STAP1, TACC1, TACR1, TAS2R4, TBX4, TCP10L, TERT, TEX261, THRA, TIMP3, TMEM131L, TMEM160, TMPRSS4, TNR, TOP3A, TPPP3, TPSD1, TRAP1, TRAPPC2L,
TRHR, TRIM31, TRIM52, TRPV5, TSNAXIP1, TSPY1, TUSC2, TWF1, UBE2M, UCN, VDR, VPS53, WDR25, WDR26, WDR55, WNT10B, YBX2, YIPF6, YWHAH-AS1, ZBTB22, ZBTB32, ZNF223, ZNF286A, ZNF787, ZP2
